Organism: Homo sapiens
Source: Harmonizome dataset Carcinogenome Chemical Perturbation Carcinogenicity Signatures
Set type: small molecule perturbation
Association: gene-small molecule perturbation associations by differential expression of gene following small molecule perturbation
Measurement: gene expression by L1000 assay

Increased expression (94):
P4HTM, AMDHD2, UBQLN2, INPP1, RPP38, EPHB2, INTS3, RFNG, EVL, RRAGA, HERC6, AARS1, MVP, SQSTM1, CNPY3, GRWD1, CDCA4, VAT1, CCP110, MTHFD2, GRB10, EIF4EBP1, SNX7, GPER1, CEBPD,
TIMP2, SQOR, MMP1, APBB2, GATA2, ADGRG1, TNFRSF21, MAP7, KIFBP, PCK2, MICALL1, PKN1, DDIT4, CLPX, TMEM184B, HIF1A, DCUN1D4, CLNS1A, WARS2, MAPKAPK2, GAA, GLRX, CLTA, VAC14, NANOS3,
EIF2B2, POLD4, ERCC5, SLC35F2, SKIC2, ACOT9, DRAP1, ZFP36, GFPT1, VPS11, EVA1B, RRS1, MYC, RFK, WASF3, SYNJ2BP, ARHGAP10, UGDH, ATOX1, ARHGAP22, MPV17L-BMERB1, EPRS1, IL4R, TERF2IP, EDF1,
PCGF2, CTTN, PHOSPHO2-KLHL23, ITFG1, PPARG, IGF2R, EZH2, DOCK1, ALAS1, SPATA20, SLC44A1, TBC1D3G, PRKCD, CDC42BPB, SULT1E1, FBXO7, PPP1R26, BAG3, CUEDC2

Decreased expression (123):
CDC20, AURKB, CDK1, PLEKHJ1, PLK1, CCNB1, ADI1, DNAJA3, PSRC1, BIRC5, MYBL2, CCNB2, LDHD, SLC35A1, UBE2C, CCNA2, RFC2, SUV39H1, SLC7A5, ICAM3, ZMIZ1, ZNF586, TOP2A, RNASE7, FASTKD5,
HSD17B11, YKT6, HAT1, POLE2, LOC124907782, BUB1B, PSMD2, LSM6, ELAC2, LRPAP1, NT5DC2, CDC25B, STMN1, CDC6, LBR, OIP5, ASF1B, TK1, DCK, NUP85, HMGCR, CDCA8, NFKBIA, ALG6, TFDP1,
ST6GALNAC2, DERA, POLR1A, UBE2S, NCAPD2, KIF11, DHX29, DDB2, ERCC6L, FBXO5, SCAND1, PTPRZ1, MAPK13, RFC3, ASPM, DLGAP5, TRIB3, LUM, PPP1CC, DSCC1, GTF2A2, PBK, RFWD3, NRIP1, MAD2L1,
MYCBP, NCAPH, ZNF274, STIL, PSMC3, CLCA2, KIF4A, CDCA3, HADH, LHFPL6, TRIM58, UNC50, ID4, DBF4, DLK2, WASHC4, SLC25A20, POP7, UBE2M, HMMR, DUSP11, CENPA, RBM38, MIA, AURKA,
FXYD3, NEMP1, TROAP, FIRRM, TXNDC9, COL3A1, CDPF1, PDE6D, CD5L, DCN, CCNC, RFC4, SETD1B, SLC5A4, SPDL1, ACAP2, GPAA1, ZNF587, ZNF304, RAB5IF, NUP37, ECT2, SPC25

Gene set: CRCGN008_HEPG2_24H:G07
methoxychlor 40.0 um perturbation at 24 h in HEPG2 (Carcinogenome)
